Set: BRD-A11702965_230752_PHH_24.0_h_10.0_um
Species: Homo sapiens
Database: Harmonizome dataset LINCS L1000 CMAP Signatures of Differentially Expressed Genes for Small Molecules
Set type: small molecule perturbation
Association: gene-small molecule associations by differential expression of gene following small molecule perturbation
Measurement: gene expression by L1000 assay

Increased expression (62):
1060P11.3, ACKR1, AQP1, CAV1, CD36, CD93, CDH11, CHI3L1, CHST2, CLDN3, COL5A2, COLEC12, CXCL14, DDR1, DEPTOR, EFEMP1, EMP1, ENDOD1, ESR1, FABP4, FAM107A, FEZ2, FHL1, FLOT1, HDAC9,
HIP1, ID4, IFITM1, IL7R, ITGA4, KANK1, KCNS3, KCTD12, LDOC1, LPL, MAF, MEIS1, MICB, MRC2, MX2, PLAAT4, PLIN1, PLPPR4, PYCR1, RGS4, SCGB2A2, SCN3A, SERTAD2, SH3YL1, SRGN,
ST6GALNAC5, STC2, TCTA, THBS4, TIMM22, TKTL1, TLR4, TNFSF4, TRD, TXNIP, WT1, ZNF586

Decreased expression (101):
- AHCY (adenosylhomocysteinase)
- AKR1B10 (aldo-keto reductase family 1 member B10)
- AKR1C1 (aldo-keto reductase family 1 member C1)
- AKR1C2 (aldo-keto reductase family 1 member C2)
- ALCAM (activated leukocyte cell adhesion molecule)
- ALDH1A1 (aldehyde dehydrogenase 1 family member A1)
- APOC1 (apolipoprotein C1)
- APOH (apolipoprotein H)
- ARG1 (arginase 1)
- ASPH (aspartate beta-hydroxylase)
- ATG3 (autophagy related 3)
- ATP5PD (ATP synthase peripheral stalk subunit d)
- B4GALT1 (beta-1,4-galactosyltransferase 1)
- BIRC3 (baculoviral IAP repeat containing 3)
- CALM1 (calmodulin 1)
- CCL18 (C-C motif chemokine ligand 18)
- CCNA2 (cyclin A2)
- CCND1 (cyclin D1)
- CD24 (CD24 molecule)
- CD27 (CD27 molecule)
- CDKN1B (cyclin dependent kinase inhibitor 1B)
- CES1 (carboxylesterase 1)
- CHGB (chromogranin B)
- CLTA (clathrin light chain A)
- CSK (C-terminal Src kinase)
- CSNK1A1 (casein kinase 1 alpha 1)
- CTSC (cathepsin C)
- CTSH (cathepsin H)
- CYB5A (cytochrome b5 type A)
- DDX3Y (DEAD-box helicase 3 Y-linked)
- ECPAS (Ecm29 proteasome adaptor and scaffold)
- EIF4A1 (eukaryotic translation initiation factor 4A1)
- ELP1 (elongator acetyltransferase complex subunit 1)
- EZH2 (enhancer of zeste 2 polycomb repressive complex 2 subunit)
- FABP7 (fatty acid binding protein 7)
- FADS1 (fatty acid desaturase 1)
- FASN (fatty acid synthase)
- FGB (fibrinogen beta chain)
- FGF13 (fibroblast growth factor 13)
- G3BP1 (G3BP stress granule assembly factor 1)
- GCH1 (GTP cyclohydrolase 1)
- GGH (gamma-glutamyl hydrolase)
- GLRX (glutaredoxin)
- GSTA1 (glutathione S-transferase alpha 1)
- HSD17B2 (hydroxysteroid 17-beta dehydrogenase 2)
- HSP90AA1 (heat shock protein 90 alpha family class A member 1)
- HSPA8 (heat shock protein family A (Hsp70) member 8)
- HSPD1 (heat shock protein family D (Hsp60) member 1)
- IL13RA2 (interleukin 13 receptor subunit alpha 2)
- KYNU (kynureninase)
- MAN1A1 (mannosidase alpha class 1A member 1)
- MAP3K4 (mitogen-activated protein kinase kinase kinase 4)
- MARCKS (myristoylated alanine rich protein kinase C substrate)
- MBNL2 (muscleblind like splicing regulator 2)
- MCL1 (MCL1 apoptosis regulator, BCL2 family member)
- MRPL42 (mitochondrial ribosomal protein L42)
- MRPS12 (mitochondrial ribosomal protein S12)
- MRPS16 (mitochondrial ribosomal protein S16)
- MSMB (microseminoprotein beta)
- MSMO1 (methylsterol monooxygenase 1)
- MSRB1 (methionine sulfoxide reductase B1)
- MTF2 (metal response element binding transcription factor 2)
- NBN (nibrin)
- NFKBIA (NFKB inhibitor alpha)
- NNMT (nicotinamide N-methyltransferase)
- NOL4 (nucleolar protein 4)
- NPY1R (neuropeptide Y receptor Y1)
- ORM1 (orosomucoid 1)
- PCM1 (pericentriolar material 1)
- PELO (pelota mRNA surveillance and ribosome rescue factor)
- PIR (pirin)
- PLAGL1 (PLAG1 like zinc finger 1)
- POLR2I (RNA polymerase II subunit I)
- POLR2K (RNA polymerase II, I and III subunit K)
- PON2 (paraoxonase 2)
- PPP3CA (protein phosphatase 3 catalytic subunit alpha)
- PSAP (prosaposin)
- PSMB7 (proteasome 20S subunit beta 7)
- RAD23B (RAD23 nucleotide excision repair protein B)
- RPL27A (ribosomal protein L27a)
- RPL38 (ribosomal protein L38)
- RPS11 (ribosomal protein S11)
- RPS27L (ribosomal protein S27 like)
- RPS4Y1 (ribosomal protein S4 Y-linked 1)
- S100P (S100 calcium binding protein P)
- SAT1 (spermidine/spermine N1-acetyltransferase 1)
- SEC62 (SEC62 preprotein translocation factor)
- SELENOP (selenoprotein P)
- SEPTIN9 (septin 9)
- SERPINB5 (serpin family B member 5)
- SET (SET nuclear proto-oncogene)
- SLC12A2 (solute carrier family 12 member 2)
- SLC16A3 (solute carrier family 16 member 3)
- TIMM9 (translocase of inner mitochondrial membrane 9)
- TRAPPC3 (trafficking protein particle complex subunit 3)
- TSPYL5 (TSPY like 5)
- TXLNA (taxilin alpha)
- UQCRC2 (ubiquinol-cytochrome c reductase core protein 2)
- USP22 (ubiquitin specific peptidase 22)
- WSB2 (WD repeat and SOCS box containing 2)
- ZBTB20 (zinc finger and BTB domain containing 20)
